Gene list: Liver RNA M7 Module (Black) PMID26900923
Species: Mus musculus
Database: Enrichr library HDSigDB Mouse 2021
Study: PMID:26900923
Set type: gene signatures collected for Huntington's disease research
Resource: https://www.hdinhd.org/

Genes (139):
- Dyrk1a (dual-specificity tyrosine phosphorylation regulated kinase 1a)
- Cadm1 (cell adhesion molecule 1)
- Spred2 (sprouty-related EVH1 domain containing 2)
- Hnrnpul1 (heterogeneous nuclear ribonucleoprotein U-like 1)
- Cep164 (centrosomal protein 164)
- Tnfaip2 (tumor necrosis factor, alpha-induced protein 2)
- Sort1 (sortilin 1)
- Baz2a (bromodomain adjacent to zinc finger domain, 2A)
- Mink1 (misshapen-like kinase 1 (zebrafish))
- Neo1 (neogenin)
- Slc30a1 (solute carrier family 30 (zinc transporter), member 1)
- Map3k4 (mitogen-activated protein kinase kinase kinase 4)
- Tbx3 (T-box 3)
- S1pr2 (sphingosine-1-phosphate receptor 2)
- Dlc1 (deleted in liver cancer 1)
- Kdm2b (lysine (K)-specific demethylase 2B)
- Zfyve26 (zinc finger, FYVE domain containing 26)
- Fam168a (family with sequence similarity 168, member A)
- Efnb1 (ephrin B1)
- Med23 (mediator complex subunit 23)
- Nid2 (nidogen 2)
- Fgfr2 (fibroblast growth factor receptor 2)
- Atf7ip (activating transcription factor 7 interacting protein)
- Specc1l (sperm antigen with calponin homology and coiled-coil domains 1-like)
- Smc3 (structural maintenance of chromosomes 3)
- Stom (stomatin)
- S1pr1 (sphingosine-1-phosphate receptor 1)
- Arid1a (AT-rich interaction domain 1A)
- Svil (supervillin)
- Bcorl1 (BCL6 co-repressor-like 1)
- Evi5l (ecotropic viral integration site 5 like)
- Sgpl1 (sphingosine phosphate lyase 1)
- Bahcc1 (BAH domain and coiled-coil containing 1)
- Ccdc141 (coiled-coil domain containing 141)
- Zbtb39 (zinc finger and BTB domain containing 39)
- Thrap3 (thyroid hormone receptor associated protein 3)
- Pdgfc (platelet-derived growth factor, C polypeptide)
- Prdm10 (PR domain containing 10)
- Jup (junction plakoglobin)
- Top3a (topoisomerase (DNA) III alpha)
- Galc (galactosylceramidase)
- Sipa1l1 (signal-induced proliferation-associated 1 like 1)
- Plxna2 (plexin A2)
- Rabep1 (rabaptin, RAB GTPase binding effector protein 1)
- Plxnb2 (plexin B2)
- Wdr6 (WD repeat domain 6)
- Notch2 (notch 2)
- Mturn (maturin, neural progenitor differentiation regulator homolog (Xenopus))
- Clcn6 (chloride channel, voltage-sensitive 6)
- Epn2 (epsin 2)
- Axin2 (axin 2)
- Phf2 (PHD finger protein 2)
- Tfcp2l1 (transcription factor CP2-like 1)
- Prkd2 (protein kinase D2)
- Lipa (lipase A, lysosomal acid type)
- Serinc5 (serine incorporator 5)
- Fgd4 (FYVE, RhoGEF and PH domain containing 4)
- Lsm11 (U7 snRNP-specific Sm-like protein LSM11)
- Ptprj (protein tyrosine phosphatase receptor type J)
- Sh3bp5 (SH3-domain binding protein 5 (BTK-associated))
- Fyco1 (FYVE and coiled-coil domain containing 1)
- Ldlrap1 (low density lipoprotein receptor adaptor protein 1)
- Man2a2 (mannosidase 2, alpha 2)
- Itgb5 (integrin beta 5)
- Zc3hav1 (zinc finger CCCH type, antiviral 1)
- Ankrd50 (ankyrin repeat domain 50)
- Fzd7 (frizzled class receptor 7)
- Tbc1d9b (TBC1 domain family, member 9B)
- Iqsec1 (IQ motif and Sec7 domain 1)
- Rin3 (Ras and Rab interactor 3)
- Ssh1 (slingshot protein phosphatase 1)
- Exoc6b (exocyst complex component 6B)
- Srgap2 (SLIT-ROBO Rho GTPase activating protein 2)
- Dcaf7 (DDB1 and CUL4 associated factor 7)
- Gclc (glutamate-cysteine ligase, catalytic subunit)
- Prune1 (prune exopolyphosphatase)
- Pald1 (phosphatase domain containing, paladin 1)
- Cpeb4 (cytoplasmic polyadenylation element binding protein 4)
- Bcor (BCL6 interacting corepressor)
- Casp3 (caspase 3)
- Prkci (protein kinase C, iota)
- Il22ra1 (interleukin 22 receptor, alpha 1)
- Ndst1 (N-deacetylase/N-sulfotransferase (heparan glucosaminyl) 1)
- Arhgef11 (Rho guanine nucleotide exchange factor 11)
- Raf1 (Raf1 proto-oncogene, serine/threonine kinase)
- Med12 (mediator complex subunit 12)
- Arhgef7 (Rho guanine nucleotide exchange factor)
- Nfatc1 (nuclear factor of activated T cells, cytoplasmic, calcineurin dependent 1)
- Fam149a (family with sequence similarity 149, member A)
- Maml1 (mastermind like transcriptional coactivator 1)
- Atxn1l (ataxin 1-like)
- Tab2 (TGF-beta activated kinase 1/MAP3K7 binding protein 2)
- Abraxas2 (BRISC complex subunit)
- Rubcn (RUN domain and cysteine-rich domain containing, Beclin 1-interacting protein)
- St6gal1 (beta galactoside alpha 2,6 sialyltransferase 1)
- Nacc2 (nucleus accumbens associated 2, BEN and BTB (POZ) domain containing)
- Ccdc85c (coiled-coil domain containing 85C)
- Ptpn21 (protein tyrosine phosphatase, non-receptor type 21)
- Fzd1 (frizzled class receptor 1)
- Nuak1 (NUAK family, SNF1-like kinase, 1)
- Pkn1 (protein kinase N1)
- Zmym4 (zinc finger, MYM-type 4)
- Hcfc1 (host cell factor C1)
- Vegfd (vascular endothelial growth factor D)
- Znrf2 (zinc and ring finger 2)
- Pip5k1c (phosphatidylinositol-4-phosphate 5-kinase, type 1 gamma)
- Tnfrsf14 (tumor necrosis factor receptor superfamily, member 14 (herpesvirus entry mediator))
- Smarcc2 (SWI/SNF related BAF chromatin remodeling complex subunit C2)
- Cpne1 (copine I)
- Tnpo2 (transportin 2 (importin 3, karyopherin beta 2b))
- Depdc5 (DEP domain containing 5)
- Plcb3 (phospholipase C, beta 3)
- Nr5a2 (nuclear receptor subfamily 5, group A, member 2)
- Dnmt3a (DNA methyltransferase 3A)
- Taok3 (TAO kinase 3)
- Cnksr3 (Cnksr family member 3)
- Atp8b1 (ATPase, class I, type 8B, member 1)
- Arhgef5 (Rho guanine nucleotide exchange factor 5)
- Mapk15 (mitogen-activated protein kinase 15)
- Myo9b (myosin IXb)
- Numa1 (nuclear mitotic apparatus protein 1)
- Magi1 (membrane associated guanylate kinase, WW and PDZ domain containing 1)
- Fam13b (family with sequence similarity 13, member B)
- Crtc3 (CREB regulated transcription coactivator 3)
- Asap1 (ArfGAP with SH3 domain, ankyrin repeat and PH domain1)
- Rffl (ring finger and FYVE like domain containing protein)
- Wdr91 (WD repeat domain 91)
- Kif1c (kinesin family member 1C)
- Ncbp3 (nuclear cap binding subunit 3)
- Itsn1 (intersectin 1 (SH3 domain protein 1A))
- Cep135 (centrosomal protein 135)
- Dnmt1 (DNA methyltransferase 1)
- Bcr (BCR activator of RhoGEF and GTPase)
- Gpatch8 (G patch domain containing 8)
- Dyrk2 (dual-specificity tyrosine phosphorylation regulated kinase 2)
- Rnf43 (ring finger protein 43)
- Git1 (GIT ArfGAP 1)
- Sprtn (SprT-like N-terminal domain)
- Ptprf (protein tyrosine phosphatase receptor type F)
